Organism: Homo sapiens
Source: Enrichr library LINCS L1000 Chem Pert
Set type: genes differentially expressed after treatment with a drug or compound
Resource: https://clue.io/

Up-regulated or higher (54):
- TSKU (tsukushi, small leucine rich proteoglycan)
- PIP (prolactin induced protein)
- ZBTB35 (zinc finger and BTB domain containing 35)
- CLU (clusterin)
- CYB5A (cytochrome b5 type A)
- CYP1B1 (cytochrome P450 family 1 subfamily B member 1)
- ENAH (ENAH actin regulator)
- ASMTL (acetylserotonin O-methyltransferase like)
- SERPINI1 (serpin family I member 1)
- CD36 (CD36 molecule (CD36 blood group))
- KIF2C (kinesin family member 2C)
- MTUS1 (microtubule associated scaffold protein 1)
- TSPYL5 (TSPY like 5)
- VIM (vimentin)
- BEX1 (brain expressed X-linked 1)
- H2BC21 (H2B clustered histone 21)
- PSAT1 (phosphoserine aminotransferase 1)
- DLK1 (delta like non-canonical Notch ligand 1)
- H2BC12L (H2B clustered histone 12 like)
- CXCL5 (C-X-C motif chemokine ligand 5)
- IGFBP2 (insulin like growth factor binding protein 2)
- GSTM3 (glutathione S-transferase mu 3)
- ZW10 (zw10 kinetochore protein)
- PLAAT3 (phospholipase A and acyltransferase 3)
- TPM2 (tropomyosin 2)
- UCP2 (uncoupling protein 2)
- AMIGO2 (adhesion molecule with Ig like domain 2)
- TFPI2 (tissue factor pathway inhibitor 2)
- RGS2 (regulator of G protein signaling 2)
- DOCK9 (dedicator of cytokinesis 9)
- IGFBP5 (insulin like growth factor binding protein 5)
- NAP1L1 (nucleosome assembly protein 1 like 1)
- H2AC6 (H2A clustered histone 6)
- RPS4Y1 (ribosomal protein S4 Y-linked 1)
- HSD17B4 (hydroxysteroid 17-beta dehydrogenase 4)
- STAR (steroidogenic acute regulatory protein)
- AGR2 (anterior gradient 2, protein disulphide isomerase family member)
- AMFR (autocrine motility factor receptor)
- CFD (complement factor D)
- H2BC5 (H2B clustered histone 5)
- HEBP1 (heme binding protein 1)
- ALCAM (activated leukocyte cell adhesion molecule)
- CITED2 (Cbp/p300 interacting transactivator with ED-rich tail 2)
- H2BC12 (H2B clustered histone 12)
- TCF4 (transcription factor 4)
- KCTD12 (potassium channel tetramerization domain containing 12)
- ARHGAP29 (Rho GTPase activating protein 29)
- PBX1 (PBX homeobox 1)
- MYOF (myoferlin)
- H1-2 (H1.2 linker histone, cluster member)
- ACTG2 (actin gamma 2, smooth muscle)
- PTP4A2 (protein tyrosine phosphatase 4A2)
- H2BC4 (H2B clustered histone 4)
- PIK3R3 (phosphoinositide-3-kinase regulatory subunit 3)

Down-regulated or lower (44):
- C6orf62 (chromosome 6 open reading frame 62)
- CAPN1 (calpain 1)
- CCN3 (cellular communication network factor 3)
- CDC20 (cell division cycle 20)
- CEACAM7 (CEA cell adhesion molecule 7)
- CEMIP (cell migration inducing hyaluronidase 1)
- CRELD2 (CRELD disulfide isomerase 2)
- CSRP2 (cysteine and glycine rich protein 2)
- CXCL14 (C-X-C motif chemokine ligand 14)
- ECM1 (extracellular matrix protein 1)
- EPHA3 (EPH receptor A3)
- EXOSC4 (exosome component 4)
- FHL2 (four and a half LIM domains 2)
- FOSL1 (FOS like 1, AP-1 transcription factor subunit)
- GGH (gamma-glutamyl hydrolase)
- GPM6B (glycoprotein M6B)
- GPNMB (glycoprotein nmb)
- HERPUD1 (homocysteine inducible ER protein with ubiquitin like domain 1)
- HPGD (15-hydroxyprostaglandin dehydrogenase)
- HSD17B6 (hydroxysteroid 17-beta dehydrogenase 6)
- ICAM3 (intercellular adhesion molecule 3)
- IFITM1 (interferon induced transmembrane protein 1)
- IFITM3 (interferon induced transmembrane protein 3)
- LDLR (low density lipoprotein receptor)
- LPAR6 (lysophosphatidic acid receptor 6)
- LUM (lumican)
- MICAL2 (microtubule associated monooxygenase, calponin and LIM domain containing 2)
- MREG (melanoregulin)
- MUC1 (mucin 1, cell surface associated)
- MUC4 (mucin 4, cell surface associated)
- MXRA5 (matrix remodeling associated 5)
- PI3 (peptidase inhibitor 3)
- POSTN (periostin)
- PTN (pleiotrophin)
- S100A7 (S100 calcium binding protein A7)
- SATB2 (SATB homeobox 2)
- SERPINF1 (serpin family F member 1)
- SLC5A3 (solute carrier family 5 member 3)
- SLCO4A1 (solute carrier organic anion transporter family member 4A1)
- SPARC (secreted protein acidic and cysteine rich)
- SPRY2 (sprouty RTK signaling antagonist 2)
- TXNDC9 (thioredoxin domain containing 9)
- VGLL4 (vestigial like family member 4)
- WEE1 (WEE1 G2 checkpoint kinase)

Gene set: LJP009 MCF7 24H-XMD-892-3.33
